Silenced gene: ATXN7
Species: Homo sapiens
Database: CM4AI KOLF21J CRISPRi Gene Perturbation Atlas, Harmonizome

Up-regulated genes (231):
ABCA4, ABCC6, ABCG8, ACTA2, ADGRF5, ADM2, ADM5, AHSP, AKR1C2, AKR7A2, ALDH7A1, AMIGO1, ANKS4B, ANXA8, AOC1, APBB1IP, APOL1, ARHGAP30, ASB14, ASPHD1, ATOH7, AWAT1, B4GALNT2, BAHCC1, BCAS1,
BICC1, BIN2, BLOC1S5, BNC1, BTLA, C1orf202, CACNA2D4, CALD1, CALML5, CARD9, CCDC38, CCDC92, CCR6, CD160, CD300LF, CD34, CDHR4, CDR2L, CFAP43, CHD5, CHRD, CHRNB4, CHST1, CLCN1, CLDN14,
CLDN22, CLDN3, CLEC18C, CLEC1A, CLRN2, CMKLR1, COL17A1, COLEC10, COX10, CPA2, CPLX3, CRYBB2, CSMD3, CXCR6, CYGB, CYP4A22, CYSRT1, DBH, DCAF12L2, DCST2, DDX56, DKK1, DLK1, DNAH12, EDAR,
EGFL6, EID2, EMC3, ERFL, ETV6, EVL, EXOC3L1, F7, FAM9C, FBLN7, FGF16, FGF22, FNDC1, FOLR1, FOSL2, FYB1, GABRR1, GABRR2, GALNT9, GLRA3, GOLGA8R, GPHRB, GPR18, GPR20, GPR78,
GPS2, GRID2, GSTM2, GTF2A2, HGD, HPCA, IDI2, IFI27, IFITM1, IL17D, ITGAM, KCNJ4, KHDC3L, KLHDC1, KLK15, KRT81, LAGE3, LAMB4, LIME1, LINGO3, LIPK, LMBRD2, LPAR5, LPIN3, LRP1B,
LRRC55, LRRC72, MAN2C1, MEIG1, MICOS10, MPIG6B, MRPL50, MSC, MUC16, MYBPHL, MYL5, NCAPG, NDNF, NEU4, NFAM1, NRGN, NRROS, NSD2, NT5C1B, ODAD2, OLFM4, OOSP3, OPRL1, OPTC, OR2A14,
OR2A25, OR9A2, OVCH1, PAX5, PCDHA13, PCDHB10, PDF, PDZD4, PDZK1, PEX12, PIRT, PLA2G2A, PLEK, PNPLA1, PPEF1, PRADC1, PRPF40B, PRRX1, PSMG1, PWWP3B, RAB36, RAB40A, RAB7A, RAPSN, RASD2,
RBKS, RBM47, RHCE, RIMBP2, RNF217, RNF44, RPS10, RSAD2, RUSC1, SAXO4, SEC24C, SEMG1, SERPINB2, SERPINB8, SGCA, SHC4, SIRT2, SLC22A7, SLC30A4, SLC39A12, SLC4A2, SLC4A3, SLC52A1, SLC6A4, SMIM36,
SOX18, SOX8, SRSF7, SST, SULT1A3, SYN2, TAL1, TBC1D22A, TBX20, TCEAL3, TEDC1, TFF3, TMEM132E, TMEM39A, TMPRSS7, TNIP3, TRPM8, TSGA10IP, TTC24, TTC29, TTLL13, UBE2U, UBXN10, UMOD, UNC13C,
WDR3, ZNF132, ZNF234, ZNF341, ZNF483, ZNF534
